# LJP006 HME1 3H-saracatinib-3.33

Organism: Homo sapiens
Source: Enrichr library LINCS L1000 Chem Pert
Set type: genes differentially expressed after treatment with a drug or compound
Resource: https://clue.io/

Up-regulated or higher (45):
- ADD3 (adducin 3)
- ADH1B (alcohol dehydrogenase 1B (class I), beta polypeptide)
- AGR2 (anterior gradient 2, protein disulphide isomerase family member)
- AKR1B10 (aldo-keto reductase family 1 member B10)
- AKR1C1 (aldo-keto reductase family 1 member C1)
- AKR1C2 (aldo-keto reductase family 1 member C2)
- AQP3 (aquaporin 3 (Gill blood group))
- ASS1 (argininosuccinate synthase 1)
- BASP1 (brain abundant membrane attached signal protein 1)
- C1R (complement C1r)
- C1S (complement C1s)
- CA12 (carbonic anhydrase 12)
- CBR3 (carbonyl reductase 3)
- CDKN1B (cyclin dependent kinase inhibitor 1B)
- CDKN2C (cyclin dependent kinase inhibitor 2C)
- CSRP2 (cysteine and glycine rich protein 2)
- CXCL12 (C-X-C motif chemokine ligand 12)
- CYP1B1 (cytochrome P450 family 1 subfamily B member 1)
- DDIT4 (DNA damage inducible transcript 4)
- FABP1 (fatty acid binding protein 1)
- GAS1 (growth arrest specific 1)
- HMGCS2 (3-hydroxy-3-methylglutaryl-CoA synthase 2)
- HOXA10 (homeobox A10)
- HOXC6 (homeobox C6)
- IGFBP5 (insulin like growth factor binding protein 5)
- IQGAP2 (IQ motif containing GTPase activating protein 2)
- KRT13 (keratin 13)
- MFAP4 (microfibril associated protein 4)
- MYH11 (myosin heavy chain 11)
- NFIL3 (nuclear factor, interleukin 3 regulated)
- NUPR1 (nuclear protein 1, transcriptional regulator)
- PIK3R1 (phosphoinositide-3-kinase regulatory subunit 1)
- PROM1 (prominin 1)
- PSIP1 (PC4 and SRSF1 interacting protein 1)
- RARRES1 (retinoic acid receptor responder 1)
- RHOBTB3 (Rho related BTB domain containing 3)
- RPS11 (ribosomal protein S11)
- RRAGD (Ras related GTP binding D)
- SARAF (store-operated calcium entry associated regulatory factor)
- SLC27A2 (solute carrier family 27 member 2)
- TMSB15A (thymosin beta 15A)
- TMT1A (thiol methyltransferase 1A)
- TPD52 (tumor protein D52)
- TSC22D3 (TSC22 domain family member 3)
- TWIST1 (twist family bHLH transcription factor 1)

Down-regulated or lower (59):
LTF, EGR3, HBEGF, NEFL, CXCL8, CD36, SFTPC, INHBA, CXCL3, SDC4, SERPINB9, FOSL1, ICAM1, EREG, SERPINB2, DUSP6, HMOX1, PPARD, PTX3, MAP2K3, CD40, PTP4A1, DLK1, G0S2, TIMP1,
CCL20, F3, SFTPB, MS4A1, CHIC2, TNFRSF12A, ETS1, ALOX5AP, SERPINA1, JUN, RBP4, FGG, CYB5R2, SAT1, IER3, PLAUR, PHLDA2, BEX1, UAP1, EHD1, PDGFA, RNASE4, LPXN, SCG5, JAG1,
DDX21, SFTPA2, MAP4K4, EPHA3, MAFF, CKB, CD55, BCL2A1, YME1L1
